Organism: Homo sapiens
Source: KEA3, L1000FWD kinase drug targets library
Content: genes that change under drugs that target the kinase (L1000)

Genes (434):
ABAT, ABCB6, ABCC5, ABHD4, ACTA2, ACTN1, ADAM12, ADD3, ADGRF5, ADGRL2, ADIPOQ, ADM, AGT, AGTR1, AK2, AKAP7, AKR1B10, AKR1C1, AKR1C2, AKR1C3, ALCAM, ANOS1, ANP32E, ANPEP, APOLD1,
AREG, ARF1, ARG1, ARHGAP29, ARHGDIB, ARL6IP1, ASAP2, ASPH, ASPM, ASPN, ASS1, ATP1B1, ATP6V1B2, AURKA, BAG3, BCL11A, BIRC5, BUB1, C1QA, C1QB, C3, CA1, CALB1, CALCRL, CALML4,
CAPN3, CASP6, CBR3, CCNA2, CCNB2, CCND2, CCNF, CD14, CD163, CD24, CD81, CDC20, CDC25B, CDC25C, CDC42BPB, CDCA3, CDCA8, CDH1, CDK1, CDKN1A, CDKN1C, CDKN2C, CDKN3, CEBPB, CENPA,
CENPE, CENPF, CEP55, CETN2, CHST1, CIT, CKAP2, CKS1B, CKS2, CLCA2, CLGN, CLIP3, CLNS1A, COL2A1, COMP, COPS7A, CP, CPM, CRABP1, CRABP2, CRKL, CTBP2, CTDSPL2, CTSG, CYB5A,
CYP1B1, CYP2E1, DAB2, DDX24, DDX3Y, DEPDC1, DEPTOR, DLC1, DLGAP5, DNAJB1, DNAJB4, DPYS, DPYSL3, DUSP3, ECHDC2, EFNB2, EIF1AY, ELANE, EMP3, EPCAM, EPHB2, EPHX1, EPS8, ESPL1, EVI2A,
F2RL1, FABP4, FABP5, FAM114A1, FASN, FBLN5, FCMR, FDX1, FERMT2, FNBP1, FOLR1, FOXF2, FOXM1, FSCN1, FTH1, FZD2, G6PD, GALNT14, GARRE1, GCLM, GNE, GNG11, GPSM2, GPX2, GREM1,
GTPBP4, GTSE1, GUCY1A1, HAL, HES1, HGF, HJURP, HMG20B, HMGB2, HMMR, HMOX1, HOXC6, HPSE, HSD17B11, HSD17B2, HSPA13, HSPA1A, HSPA6, ID1, IDO1, IFI27, IFITM1, IFITM2, IFITM3, IGFBP2,
IGFBP3, IGFBP7, IGHD, IGHM, IGKC, IGKV1-5, IGLV2-23, IL7R, INHBA, IRF6, IRF7, IRS2, ITFG1, ITM2A, JAG2, JAM3, JCHAIN, JPT1, JUND, KCTD9, KDM5D, KIF11, KIF14, KIF15, KIF18A,
KIF18B, KIF20A, KIF23, KIF2C, KIF4A, KIF5B, KIFC1, KLK5, KLK6, KPNA2, KRAS, KRT6A, KRT6B, KRT8, KYNU, LAMA3, LAMC1, LCP2, LGALS3, LGALS8, LGR5, LHFPL2, LIMCH1, LMO3, LOXL2,
LPAR1, LRIG1, LRP2, LTF, LXN, LY75, LYPD1, MAN1C1, MAP7, MARCKS, MCL1, MCM3, MEF2C, MET, MGP, MKI67, MLLT11, MMD, MME, MMP3, MOAP1, MPO, MRFAP1L1, MT1M, MTARC2,
MYB, MYC, MYH10, MYO5C, MYO6, NAP1L1, NARS2, NAT1, NCAPG, NCAPG2, NCAPH, NDC80, NEB, NEK2, NELL2, NMU, NPEPL1, NPIPB3, NPY1R, NQO1, NSD2, NSF, NUP98, NUSAP1, ODAM,
OIP5, OLFM1, OXA1L, P4HTM, PABPC4, PAPOLA, PBK, PDE4B, PEA15, PELI2, PENK, PER2, PFKP, PGD, PHLDA2, PIMREG, PIP, PIR, PKP2, PLA2G2A, PLEKHJ1, PLK1, PLPP3, PMP22, PNN,
PODXL, POLR2L, POSTN, PPL, PRC1, PRDM2, PRELID3B, PRKACB, PRMT2, PRPF4, PSMD4, PSRC1, PTGDS, PTMA, PTN, PTTG1, PUF60, PVALB, QPRT, RAB11FIP1, RAB4A, RACGAP1, RAD23B, RALGDS, RBP1,
RBP4, RFTN1, RGS5, RHOB, RHOBTB3, RNF128, RRAD, RRAS2, RRM2, RRP12, RTN4, SCD, SCGB2A1, SCP2, SCYL3, SEPTIN10, SERPINA3, SERPINB9, SESN1, SF1, SFN, SFRP1, SH3YL1, SHTN1, SKP1,
SLC16A3, SLC1A4, SLC25A36, SLC2A3, SLC38A1, SLC39A4, SLC39A8, SLC3A2, SLC7A11, SLPI, SMC4, SMPDL3A, SOD2, SORL1, SOSTDC1, SOWAHC, SOX4, SPAG5, SPARCL1, SPATA20, SPATS2L, SPC25, SPDL1, SPOCK1, SPRY1,
SST, STIL, STK26, SULT1C2, SVIL, SYT1, TACC3, TACSTD2, TDP2, TFB2M, TGFBI, TMPO, TMPRSS3, TMSB15A, TNNC1, TNS1, TOP2A, TOR1A, TOX3, TPBG, TPPP3, TPX2, TRIM22, TROAP, TSPAN13,
TSPYL5, TTK, TUBB2A, TUBB3, TXN, TXNIP, TXNRD1, TYMP, TYROBP, UAP1, UBE2N, UBE2S, UBE3B, UBR7, UCHL1, UFD1, UGDH, UNG, USP1, VIM, WFDC2, WNT5A, YBX3, YWHAE, ZBED2,
ZBED5, ZBTB20, ZDHHC11, ZEB1, ZMYM2, ZNF195, ZNF91, ZSCAN18, ZYX

Set: EGFR CPC020 VCAP 24H:BRD-K35573744-001-05-0:10
